# SRSF9 (DataSet_02_90)

Organism: Homo sapiens
Source: KnockTF
Method: differential expression after knockdown or knockout of a transcription factor or cofactor; direction is not given

Most changed genes, in the source's order (500):
IGFN1, MCTP1, TM4SF19, KLF4, BCL2A1, FAM177B, CMKLR1, TMEM92, ANGPT2, METRNL, GOLGA8IP, PKHD1L1, KRT20, MICAL2, C11orf96, PLA2G2A, MYEOV, CPM, CAV2, SLC16A6, DLX3, LY6G5C, LBP, TNFSF15, MMP1,
TSHZ2, ALLC, CYP24A1, KRT15, GULP1, PRKG2, TFF1, CACNA1F, KLHDC7B, ZNF467, KLRC2, CES1P1, AKR1D1, FAM131C, MIR23AHG, EGF, CYRIA, RFPL4A, ATP4A, EYS, FBLN2, PNMA2, AKAP12, FXYD5, PTPRE,
ACTC1, AMZ1, CYP3A43, BEST1, HDAC9, LBH, RPLP0P2, PCLO, IL31RA, ITGAM, SPACDR, TRIM29, GEM, CALB2, PREX1, GSDMA, PALLD, PDZD2, MMRN1, UCA1, CRYAB, SLC4A3, LEP, CATSPERG, STON1,
KRT37, COL17A1, KIF1A, NRSN1, GDNF, LILRA4, ITGAX, TNFSF14, NPR3, SLAMF9, MMP3, KRT12, NCF2, PDCD1, CARD14, AQP10, PDE2A, PSG4, CD27, GARIN5B, ARC, MYOF, SHD, PAQR5, RASGEF1B,
TMEM132B, EPHB1, PGLYRP2, CORO2B, COL4A2, HSPB8, LOC100288570, YPEL4, EREG, TBX10, NRN1, EPB41L3, CFP, GGN, SELENOV, SLC22A7, ESAM, SEL1L3, ACAP1, TANC2, HBG2, CCDC62, DUSP13B, DUOX2, AREG,
TPD52L1, CHRNB4, TP53AIP1, SASH3, FAM194C, C20orf144, TDRD6, CREB5, LEMD1, SLC38A8, ANKDD1A, MIR1307, IGFBP3, CCR7, PRSS23, CD81, MMP10, MAFA, FANK1, GPAT3, IL18, KIRREL2, IL11, LRRC17, GOLM1,
PALM2AKAP2, THBS2, HMGCS2, NAALADL1, MT1A, OPRK1, OTOF, DOCK11, SLC16A12, CPEB1, SLC26A3, ETS1, LOXL2, KRT39, PIP5KL1, TSGA10IP, INSIG1, PAX6, TTC9, HEPHL1, UROC1, NRCAM, SETD7, GOLGA6A, LOC100128164,
CFAP251, CDKN2B, LIF, CYP1A2, LGALS2, PARP8, OTOA, TMEM82, SLC17A8, DUOXA2, F12, TMCC3, WIPF1, RUNX2, KIAA0319, ABCG1, BDKRB2, NKG7, DDX25, LAMB3, BEAN1, PPP1R3B, INS-IGF2, ANKRD1, TFF2,
DGKH, MYO18B, AMHR2, CHST6, PKD1L2, SHROOM4, NEB, SOCS3, S100A3, SNORA40, SLC7A11, ALOX5, TG, PFKP, SH2D3C, PLCD4, CTCFL, NAALADL2, ABCA13, PNPLA1, SAMD5, HK1, BFSP1, PHLDA2, ADAM8,
CD3D, TMEM71, AQP3, TPPP3, RDM1, S100A2, UCN2, TRPM2, IGFL4, GCLC, CDA, ARHGAP40, HOXC8, ADD2, PLB1, ALKAL2, KRT23, CXCR4, ANKRD55, JAKMIP3, CSDC2, HCST, ALG1L1P, SNCG, MATN3,
FMNL1, DUSP5, TLCD2, ARG2, COX6B2, PTHLH, NTSR1, ALDH3A1, PTPRB, SCN2B, RAB3C, BANK1, PLA2G2F, CLCF1, PCSK9, MAP3K12, ULBP1, PID1, OTC, GCNT3, SLC23A3, DUOXA1, RAB3B, SYNPO, ALPK2,
PRKAR2B, WDR93, RUFY4, LINC02145, ALPK3, SLCO2A1, ZNF695, FLACC1, NMRAL2P, VNN2, TIMP1, PPP2R3A, TRIM54, C1QTNF4, SOD3, EEF1A2, C6orf47, LAIR1, RCL1, SLC6A16, LOC100422737, SLC11A1, OCLM, DUSP4, TNFSF12-TNFSF13,
MEG3, TNS4, SPINT1, PDLIM3, LIME1, JAG1, RBP1, WNT5B, SLC4A9, GALNT12, GJA3, CYP1B1, RHBDL3, DNAI4, PDIA2, DPF3, SLC23A1, COLEC12, DNMT3L, TGM5, ITGA2, GIP, EHD2, ARSI, ACTN3,
MPP2, BACE2, CPLX2, C17orf107, UNC93A, ODAD1, GPHA2, GSTA2, RNASEL, XG, CNGA4, CHI3L1, GPR161, DGCR6, AEBP1, ADAM19, DNM1, RNF112, MEIS3, TGFB2, WT1, ARL4C, ICAM4, ITGA5, CD109,
AXL, ANK1, GABRR2, FSCN2, MYH7B, CLEC18B, GPD1, RHOD, TIMP2, TNFRSF9, NCAM1, TAGLN2, VDR, FOSL1, CLDN6, ZNF860, MUC13, MUC20, BHMT, S100A11, WFIKKN1, USH1C, LAMC2, PDZD4, TRPM5,
SIDT1, SEMA3C, RARB, MYH7, RASL10A, DNAH6, NFATC1, TMPRSS4, FGF2, MED12L, ARL11, STC1, SLC13A4, DNAAF8, WFIKKN2, HTR7P1, COL14A1, GOLGA6B, PCDHGA3, REC8, SLC4A5, ACCS, TEX15, CAPN2, CA2,
PRSS22, FAM151A, COXFA4L3, RBPMS2, NRP1, FAM89A, TNXB, MALAT1, SPDYA, RBM24, C1orf210, ISM1, SMPD3, IL15RA, SAP25, ITGA7, PTGR1, LAMC3, SCUBE2, ZNF534, GPR179, SYTL3, SLCO4C1, CYP3A5, ELMO1,
GPR137B, RAB3IL1, CD22, TMEM63C, VGF, CREB3L3, RAPGEF3, LAMA1, RFX4, BCHE, DDX4, HYDIN, LOC93432, NOSTRIN, SERPINE2, NDRG4, SQSTM1, SEMA4D, RASD1, CHAD, EMP3, SLC6A12, PRDM6, L1CAM, HES2,
ARAP3, TMOD1, EPHA10, TAGLN3, TTC39A, CYP4F12, KLF5, GRB10, MPO, ARHGAP30, OLAH, TMEM40, DNAH17, VEGFD, WNT11, PLA2G4C, C1QL1, CTXN1, CALR3, TEX19, CSF1, VNN3P, KLK2, LETM2, C1QTNF1,
FER1L4, ZNF385A, DDC, APOM, IL2RG, FHDC1, KCNN4, TNFSF10, DISC1, GABRE, CCL5, RAC2, SAA4, ANGPTL1, NTN1, LAMP3, HCK, HOXA2, BIN2, TULP1, DLGAP3, LRRN4, SACK1C, GDPD2, FBXO32
